# Antiretroviral Hiv-Specific Perinatally Children GSE138804 2

Organism: Homo sapiens
Source: Enrichr library RNAseq Automatic GEO Signatures Human
Set type: genes differentially expressed between conditions of a GEO RNA-seq study

Up-regulated or higher (250):
ATP5MC2, CHCHD2, CDK2AP1, NACA, TMEM256, ATP5MG, RAB22A, ATP5PD, CCND3, EHD1, RIMBP3C, GABARAPL2, PHB2, AC012314.6, ALKBH7, FADD, EEF2, CCDC126, NRSN1, RPL12, CCNI, RPS12, TMEM250, IP6K1, TMA7,
RPL31, AIP, GYPC, CNIH1, ORAI1, RPS10, EEF1A1, FXYD5, PHF13, RPL38, PRUNE1, CDKN1C, AKT3, COMMD6, RPS11, LRIF1, TES, RPL7A, INMT, FKBP5, EIF4B, CUTA, ATMIN, TOMM7, H2AC21,
FAU, INTS5, ZFP36L2, WDR82, EIF3H, GLRX5, BLOC1S5, MIF, RPL35A, RPS15, NDUFB11, DYRK1A, UBL4A, RPS28P7, H2BC12, GIMAP1-GIMAP5, SLC10A3, RPL39, TRIR, STAT5A, RPS20, H2BC3, RPL15, RPS28, RPS2,
SARAF, AC012314.4, CDYL2, CD52, TRIM28, ATP5PO, RPS18, IL7R, UQCRB, SPMIP4, SPCS1, H3C1, PWWP2B, RPS27A, UXT, RPL13A, EIF3F, RPS5, RBM15B, USP38, XKR8, CDIPT, NOG, TMEM135, RPL36,
SMAP2, RPL22, IMP3, RPL30, THAP11, ZNF581, EIF3L, PGRMC1, TGFB1, SMIM26, ASB7, FAM220A, IRF2BP1, ZNF277, CITED2, TOMM20, FBXL3, CSDE1, RPS7, H4C11, ALDH9A1, BTF3, RPL3, PPP2R5C, RPL34,
EGLN1, HMCES, ALKBH5, COX7C, SACK1A, TLE5, CCDC85B, SPOP, FASTKD4, H2BC11, TRAV12-1, H2AC20, RPL11, CPTP, SOD1, TSPAN14, TPT1, HPGD, FBXL14, H2BC4, RPL8, TSPAN7, RPS29, AC012314.5, CNBP,
UQCRH, RPLP2, H2AC18, AC012314.2, TMEM256-PLSCR3, PLA2G10, TRMT112, AC012314.3, RP11-466H18.1, RPS19, TAF7, SLC25A6, MSL2, SELL, S1PR4, RPLP1, EIF3E, PAIP2, TMEM101, VRK1, ECH1, RPS15A, RP11-111K18.1, RAB43, RPL18A,
LRRC75A, PRDX5, WDR74, RPL32, RPL19, RETREG2, HIGD2A, RPS23, RPL27A, RPS21, FBXL17, SF3B5, C11orf68, GPR132, EEF1B2, RPL29, ZNF75A, CCNG1, RPL10A, KPNA4, NSA2, UNC119B, RPL21, MMGT1, RPL6,
RPL41, ROMO1, RPL10, SNRPD2, RPL24, SF3A1, KLF16, EEF1G, RETREG3, RPS3, RPL13, RPL28, SAMD13, HNRNPA0, CMPK1, RETREG1, H4C3, AC012314.1, SCAND1, CD99, CHMP1B, MAF1, PLLP, H2AC8, RPL23,
RPL18, MVB12B, IGBP1, UBA52, CNOT6L, RPL27, EIF3K, GCNT4, RACK1, CXCR4, RNF11, RPL23A, CD8A, RPS3A, RPL14, CLPP, PPEF2, H2BC12L, TOB1, DGCR2, PLCG2, RPS14, JOSD1, PARS2, H2AX

Down-regulated or lower (250):
ABCA7, ABCD4, AC010970.2, ACAD11, ACIN1, ACTG1P10, ADCY10P1, ADGB, ADGRE4P, AF011889.5, AFG3L1P, AGAP4, AGAP6, AHSA2P, AK1, AKAP17A, ALG13, ANAPC2, ANAPC4, ANAPC5, ANKZF1, AP000347.4, AP1G2, ARGLU1, ARHGAP4,
ATAT1, ATG16L2, ATG4B, ATXN3, BMS1P4, BTAF1, BTNL9, C12orf76, CAPN3, CATSPER2, CBLN3, CCDC14, CCDC159, CCDC191, CCDC200, CCDC57, CCNL1, CCNL2, CDK10, CDK5RAP3, CDRT4, CEACAM1, CENPT, CEP95, CFAP96,
CHKB, CHKB-CPT1B, CHTF18, CLASRP, CLCN6, CNTRL, COL8A1, CPT1B, CRIPAK, CSAD, CTD-2575K13.6, CUL9, D2HGDH, DDB2, DDX17, DDX39B, DDX5, DDX55, DIP2A, DPRXP4, DPY19L2P2, ELMOD3, ENOSF1, ENTPD4, EXOSC8,
FAM193B, FCHSD1, FGF23, FHIP2B, FKBP14, FNBP4, FOXRED1, FUS, GABBR1, GDPD3, GOLGA1, GOLGA6L9, GOLGA8A, GOLGA8B, GRIPAP1, GSDMB, GTF2IP20, GTPBP6, HERC2P2, HERC2P9, HHLA2, HNRNPDL, HNRNPH1, HPS4, IKBKB,
IZUMO4, JMJD7-PLA2G4B, KCND1, KHDC4, KNTC1, LENG8, LRAT, LRRK1, LUC7L, LUC7L3, LY6G5B, MAN2C1, METTL17, MFSD1P1, MIGA2, MPV17L, MRI1, MROH1, MSH5, MSX1, MTRNR2L1, MTRNR2L10, MTRNR2L11, MTRNR2L12, MTRNR2L4,
MTRNR2L6, MTRNR2L8, MUC6, MUM1, N4BP2L2, NABP1, NADSYN1, NBPF15, NBPF8, NBPF9, NFATC2IP, NICN1, NKTR, NPHP3, NPIPA1, NPIPB11, NPIPB4, NPIPB5, NPRL2, NRBP2, NSUN5P1, OGT, OSGEP, P3H1, PABPC1L,
PAN2, PARP15, PARP2, PARP6, PAXBP1, PCGF3, PIGG, PIGL, PILRB, PLXNA3, PNISR, POLG2, POMT1, PPFIA4, PRKAB2, PRP4K, PRPF3, PRPF39, RAD52, RBM25, RBM5, RBM6, REV1, RHOT2, RNPC3,
RP11-1212A22.4, RP11-231C14.4, RP11-411B6.6, RP11-419C5.2, RP11-484L7.2, RP11-488L18.4, RP11-504P24.3, RPL23AP64, RPL32P1, RRN3P1, SAP25, SCART1, SCGB3A2, SEC31B, SECISBP2, SF3B1, SGSM2, SGSM3, SIN3B, SINHCAFP3, SLC15A2, SLC17A9, SLITRK4, SMG1P1, SNRNP70,
SNRPA1, SP140L, SPG7, SPPL2B, SRRM2, SRSF11, SRSF5, SS18L1, STK36, STX16, SUGP2, SUMO2P19, SYTL1, TAF1C, TARBP1, TEP1, TEPSIN, THBS3, TIA1, TMC8, TMEM259, TMEM63A, TNNT3, TPM2, TRAF5,
TRMU, TRPV1, TTC17, TTLL3, TVP23C, UBE2G2, UCKL1, UPF3B, USP48, UVSSA, VAMP1, WASH7P, WDR19, WDR27, WHRN, WSB1, ZMAT1, ZNF224, ZNF433, ZNF558, ZNF655, ZNF76, ZNF83, ZNF841, ZSCAN30

Study: GSE138804
